Organism: Rattus norvegicus
Source: Enrichr library DrugMatrix
Set type: genes differentially expressed in rat or human cells and tissues after a compound
Resource: https://ntp.niehs.nih.gov/drugmatrix/

Up-regulated or higher (289):
Ahdc1, Baz1b, Rnf10, Mlip, Dus1l, Plec, Mbd3, Plcg1, Man2c1, Ppa1, Cic, Tnfrsf12a, Rtl8a, Mypn, Mtarc2, Atp5mc3, Alkbh3, Ttc1, Cox7a2l, Slc48a1, Ptp4a3, Ndufa10l1, Npc2, Tnni3, Atp1b1,
Pnpla2, Mrps25, Acta1, Ehd2, Exosc4, Lman1, Use1, Ifngr1, Adam15, Lamp1, Obscn, Phb2, Grn, Casq1, Hspa8, Cisd1, Tle5, Nedd8, Sparc, Trpc4ap, Tpm2, Igfbp5, Sertad1, Arhgef7, Hrc,
Gpcpd1, Ca14, Akr1a1, Babam1, Apoe, Guk1, Trak1, Atp5f1d, Ctdsp1, Ankmy2, Rps19, Fhl1, Bckdhb, Hmgn1, Rab11fip5, Actn2, Ltbp4, Pola2, Dab2ip, Rnf7, Phldb1, Plpp7, Btf3, Son, Gda,
Lmcd1, Timm8a1, Grpel1, Pdlim5, Mrpl30, Cpd, Myadm, Arrdc2, Park7, Tprg1l, Rpl6, Fam76a, Myl3, Hhatl, Alpk3, Dync1li2, Vim, Itga7, Bmpr2, Bsg, Zfp330, Emc10, Sparcl1, Acvrl1, Csde1,
Timm13, Hip1, S100a4, Rps15, Tagln2, Macrod1, Phpt1, Paqr6, Aoc3, Amhr2, Enc1, Cuta, Armc10, Pgk1, Tln1, Fam98a, Atf3, Tcp1, Prpf6, Ppp1ca, Usp2, Klf9, Tsen34, Per1, Rps6,
Mpst, Col1a1, Nfib, Mfap5, Inha, Abcc1, Rpl23, Dcakd, Rbpms2, Itpa, Pitpnb, Tagln, Phyhip, Snx5, Ttn, Cisd3, Hspb8, Usf2, Wipf1, Clns1a, Tuba1b, Dhrs7c, Acadm, Rpl12, Mcrip2,
Fmnl3, Mrps33, Smpd1, Acaa2, Chd4, Slc25a4, Ing4, Ldb3, Rack1, Ucp2, Gpat4, Dlc1, Mpnd, Wdr1, Rtn4, Sdf4, Kdelr1, Fbxw5, Htra1, Msrb1, Hddc3, Cops9, Psmb7, Pkig, Col6a3,
Mgat4b, Clk4, Trim72, Prcc, Ndufb10, Rpl10a, RGD1564906, Furin, Rexo2, Cog2, Mrpl28, Sf3b2, Acadvl, Herpud1, Mfge8, Ipo13, Mrps12, Arap1, Tfam, Pmpca, Mrpl15, C13h1orf115, Tns1, Pmvk, Scn1b,
Crym, Tsc22d4, Hcfc1r1, Serf2, Cpt1b, Bhlhe41, Tob2, LOC100125365, Ctbp1, Rbms2, Pcolce, Tmem50b, Myh11, Gpc1, Pdlim3, Tcea3, Alas1, Ephx2, Sh3bgr, Txn1, Babam2, Plbd2, Flna, Nomo1, Mrfap1,
Stat3, Zfp219, Atp2b1, Samm50, Parl, Bckdk, Eif5, Psmd4, Akr1b1, Pdlim1, Ube2g2, Dcn, Cavin2, Trim35, Myh9, Hadh, Med25, Mxd4, Klc1, Pfdn1, Tmem134, Itgb1bp2, Apoo, Tmem256, Gpx3,
Zeb1, Eln, Hnrnpm, Rmnd5a, Etf1, Slc6a8, Pgm2, Acat1, Neurl2, Bag3, Dnpep, Tmem38a, Lgals3bp, Fbh1, Ap2m1, Ramp2, Mrps23, Dsp, Sesn1, Ldha, Eef2, Cavin3, Csrp3, Rnpep, Hspb6,
Ckm, Postn, Depp1, Usp5, Phospho1, Ldhal1, Sugp2, Kcnk3, Xirp1, Gmppa, Gpihbp1, Slc4a3, Bag6, Plpp3

Down-regulated or lower (311):
Tmcc2, Pdia3, Cd48, Sorbs1, Cox6a2, Papss1, Arhgap21, Ndufb8, Rps20, Glod5, Lhfpl6, Serpina3c, Npm1, Psma2, Cav1, Rps3a, Nudt4, Eci3, P4hb, Eef1b2, Sptbn1, Ccng1, Napa, Dek, Timm17a,
Klf4, Ppp2r1b, Pln, Ece1, Suclg1, Ugp2, Mmp14, Schip1, Bach1, Faap24, Slain2, Dcph1, Ibsp, Ndufb11, Mmp2, Ppp1cb, Spag9, Hadhb, Ybx3, Ndfip1, Map2k5, Baat, Cox17, Rpl10, Gfm1,
Fech, Egln3, Snw1, Klhl7, Pole4, Arf4, Cltc, Tmem14c, LOC100910973, Prps1, Hdip1, Tpbg, Vps51, Rarres2, Septin4, Ndrg4, Hypk, Mpc1, Col4a5, Nptxr, Lamtor3, Chpt1, Mrps35, Rab28, Nexn,
Mtmr2, Cd36, Emc2, Cpeb4, Nedd4, Vegfa, Zc3h15-ps3, Septin2, Tmem126a, Id3, Clu, Echs1, Immt, Hnrnpk, Acta2, RT1-Da, Sdhb, Sdhd, Rnf130, Rock2, Prkar1a, Zfp36, Pcca, Marchf6, Gnb1,
Stard7, Hopx, Ppp1r3c, Opa1, Retsat, Capn15, Casq2, Rcan2, Card19, Retreg1, Ndufaf8, Mdh2, Dynlt3, Mrpl18, Hsbp1, Idh3a, Slc2a4, Lmod2, Ybx1, Mgat3, Zfp36l1, Tcp11l2, Eef1g, Gbe1, Srsf11,
Ppif, Adora3, Kcna2, Mfn1, Isca1, Adprhl1, Anpep, Tspan12, Lum, Dnaja2, Mrps30, Smim7, Pabir1, Mavs, Folr1, Mybpc3, Swi5, Mrpl45, Atad1, Nnt, Fabp4, Itgb1, Atp5pb, Psma1, Pxdn,
Aldh6a1, Uqcrh, Rps8, Fam111a, Mrpl53, Amfr, Ldaf1, Ndufa3, Btbd1, Hrg, Tmed2, Ppp2ca, Lgalsl, Pklr, Tnfsf12, Sert1, Msl3, Tacr1, Cdk19, Cycs, Ube2b, RGD1561181, Acadl, Vdac3, Ndufb7,
Fez2, Smad5, Ubl3, Ier2, Ackr3, Mrpl41, Chst10, Ptpn11, Srrm2, Hprt1, Selenop, Ywhag, Rpl32, Qki, Ciao2b, Slc35f5, Hltf, G0s2, Ptgis, Atp5f1a, Perp, Cox8b, Calm2, Krcc1, Inhbe,
Mcee, Ldhb, Ndufs2, Trim5, Uqcrc2, Gja1, Ndufv2, Acot13, Rbis, Pth2r, Churc1, Egln1, Cox7b, Fos, Ubqln4, Cdc42ep3, Canx, Icam1, Hibadh, Acsl1, Tubb4b, Asic3, Dstn, Ppp2cb, Slc38a2,
Rraga, Fth1, Pde4dip, Khk, Rpsa, LOC690109, Mag, Usp33, Pcbp1, Prap1, Stau2, Psma5, Ghdc, Pnrc1, Mgp, Nudt3, Cs, Nme1, Dram2, Nlgn2, Tpm1, Dlgap2, Adra1b, Foxa3, Msl2,
Mrps16, Nme2, Cept1, Cavin1, Etfb, Cd74, Pts, Lamp2, Auh, Rheb, Rps11, Sox18, Prdx1, Usp14, Doc2g, Pgap6, Fhl2, Srsf5, Hbs1l, Sypl1, Bcap31, Hspa5, Atp5mc1, Hmga2, Dynll1,
Rnase4, Cidea, Cul3, Pacc1, Dlat, Rps17, Hipk1, Cr1l, Ppm1b, Fh, Fermt2, Scn4a, Timm10, Sdcbp, Popdc2, Eif3h, Nek7, Prph, Sod2, Tpt1, Rbm39, Ptcd3, Tmod1, Ywhah, Mtus1,
Tpm4, Plekhb2, Atp5f1c, Pecr, Rpl39, C1qbp, Coa5, Gdi2, Acox1, Cryab, Clic2

Gene list: Gallamine Triethiodide-2.5 mg/kg in Saline-Rat-Heart-1d
